# SLFN12L

Organism: Homo sapiens
Source: Enrichr library LINCS L1000 CRISPR KO Consensus Sigs
Set type: genes differentially expressed after knockdown, knockout, mutation or overexpression of the named gene
Resource: https://maayanlab.cloud/sigcom-lincs/#/Download

Up-regulated or higher (246):
ABLIM1, ADAM10, ADIPOQ, ADM, AFF4, AFP, AGPS, AIM2, ALDH1A1, ALOX5AP, AMDHD2, ANXA1, ANXA3, AP1S2, ARHGDIB, ARHGEF3, ARHGEF6, ARPC3, ASNS, ASXL2, ATF3, ATF6, ATP5F1C, AUTS2, BCAT1,
BCL11B, BHLHE41, BMP7, BPGM, C3, CAP2, CAPG, CAPRIN1, CARMIL1, CCL20, CCN1, CCNB1IP1, CCNG1, CCT4, CD2, CD3D, CDH3, CDV3, CEBPG, CFI, CHD7, CITED1, CLDN7, CORO1C, CRK,
CRYAB, CS, CSRP2, CSTA, CTSB, CTTN, CXADR, CXCL1, CXCL8, CYP1A1, DAXX, DCBLD2, DDIT3, DDX21, DEFB1, DHRS3, DIRAS3, DLST, DSG3, DYRK4, EDN1, EGR1, EIF2S2, EIF3A, EIF3M,
EIF5, ELOVL2, EMP1, ENO2, ERAP2, EXOC5, EYA2, F2RL1, F3, FABP7, FCGBP, FGF9, FHL1, FMO2, FOSB, FOSL1, FOSL2, FOXG1, FPGS, FYB1, GABRE, GABRP, GADD45B, GDI2, GNA13,
GNAQ, GNAS, GPC3, GYPC, HACD3, HOXB7, HSP90AA1, HSP90AB1, HSPA1A, HSPA6, HSPA8, HSPD1, IFI16, IFI44, IFI44L, IFIT3, IKBKE, IL1RN, IL2RG, IL6ST, IPO7, ITGA6, ITGB3, ITGB7, IVNS1ABP,
KCTD20, KLF6, KLK10, KLK11, KPNA4, KRT13, KRT14, KRT15, KRT16, KRT5, KRT6A, LAMP3, LBH, LCN2, LEF1, LMO4, LRRN3, LTF, LY6D, MAFF, MAL, MAPK14, MCL1, ME2, MEIS2,
MGP, MICA, MMP7, MUC16, MX1, NAPG, NDRG2, NELL2, NMB, NOLC1, NPM1, NRN1, NSA2, OGA, OPHN1, PDZK1IP1, PEA15, PFKP, PGGHG, PI3, PITX1, PLAUR, PLEKHO1, PMAIP1, PMP2,
PPP1R15A, PRAME, PRKCH, PRKCQ, PRNP, PRPF18, PSAT1, PTX3, RAB8B, RAN, RBM34, RBP4, RCAN1, RGCC, RGS10, RHCG, RIPK2, RPL14, RPP40, RRP12, RTN4, S100A10, S100A7, S100A8, S100A9,
SALL1, SAMHD1, SCD5, SCEL, SELL, SERPINB1, SERPINB2, SET, SFRP1, SGK1, SH3GLB1, SLC2A3, SLC4A1, SLN, SLPI, SMAGP, SOX11, SPRR1A, SPRR1B, SPRR2B, SPRR3, SRPX2, SVIL, TACSTD2, TAGLN2,
TAL1, TARBP1, TCL1A, TCN1, TCTN2, TFPI2, TGFBR2, TMEM230, TNFSF10, TPM4, TSPAN1, TUBB2A, UBE2L6, UCHL1, WAC, WFDC2, WLS, YIPF5, ZDHHC6, ZIC1, ZYX

Down-regulated or lower (248):
FSCN1 PRDX4 HNMT MRTFB GOLPH3L RAB8A HMGN3 GREM1 OLFM1 HAUS3 DDHD2 PCP4 VKORC1 AHNAK2 MAEA HPGD RPS4Y1 CFH NPY1R EIF1AY DCLK1 MLPH PPIP5K2 SQLE COMP
CXCL13 DSE FTH1 NR2F6 DPF2 ENPP2 TMEM106B SDC3 SEMA4C SH3BGRL CDK19 OTUD4 CDCA4 RAPGEF5 SAC3D1 HIC2 ADAM9 TENT4A TARDBP ENPP1 AHR SLC20A1 ADGRF5 SLC26A2 CPB1
EFNB2 NDUFB7 ITGAV SYT1 TMEM14A DNAJB14 CHST1 YTHDF3 CD36 MCOLN1 PRPS2 AKR1C3 CHST15 HSD17B2 TOB1 ADIRF ENOPH1 PHACTR2 CAMKK2 LPCAT1 MIOS CCL19 LPAR1 SDF4 CHN2
PLXNC1 FASN RPA3 USP7 FKBP1B GSTT1 HGSNAT SLC39A8 SDC1 CCL8 DNAAF5 PIK3C2B PLEKHM1 CNOT4 LUC7L3 PCGF3 PLXNB2 BASP1 CXCL14 RDH14 UGT2B17 PDGFRA DNAJA3 ERI2 CD302
KCNE4 CILP SOCS5 CTNND1 ISG15 SIKE1 AMIGO2 ARB2A RAB40B FRZB TNS3 TST ANXA4 RXRA ACKR3 ERLIN2 TCFL5 AKR7A3 OSR2 CCNG2 PIR DMXL2 NINJ2 ADCY9 SLC24A3
ATMIN LTBP3 MRPL12 SNX11 NEFH PDE2A ADO GCHFR USP48 NAT1 SCUBE2 THY1 GUCY1A1 EFHD1 TM2D3 SPOCK1 PPP3CA VCAM1 AKR7A2 S100A4 SNAI2 GGCT EML3 FADS1 TRMT112
HDAC1 CENPM PLA2G7 SYNGR3 RAPGEF2 KLF10 CPS1 CDC42EP3 DPYSL2 SLC30A1 SLC37A4 PBX3 UGT2B15 COL3A1 PON2 CBX1 ISYNA1 ABCA2 DNMT3A HMGB3 SCAND1 QPRT RAMP1 KDM5D PUDP
CPT1A TIMP1 PHF20 DNAJC12 DCXR MGRN1 PTPRN2 CDK13 OPN3 COL14A1 MAP7 PCSK6 SIDT2 SLC39A14 KRT8 TFF3 GAPDH MICAL2 CBR4 E2F8 TMEM165 HMGN5 KIAA0232 ATP5ME COX8A
RETREG2 SEPHS2 KIAA0930 CPE AQP1 CLU NSF KANK2 LYRM1 GSTM3 MIF WASL PDGFRL ABCC1 TXLNA IL1R1 COQ8A BAD PPP1R3C RNASE1 CLEC3B TMEM131 IRS1 THOC6 ZNF124
TNKS SOCS2 PHTF2 EFR3A CDIPT MYO5C PRKCZ SLC75A1 PDXDC1 PCM1 FADS2 INTS6 TECR STK26 CCDC92 ENTPD4 ATP5MC1 SLC35E2B CD320 PDGFD ACO2 GLS ATP8A1
